Organism: Homo sapiens
Source: Harmonizome dataset NIBR DRUG-seq U2OS MoA Box Gene Expression Profiles
Set type: drug perturbation
Association: gene-drug perturbation associations by differential expression of gene following drug perturbation
Measurement: gene expression by RNA-seq

Increased expression (6):
- RPL28 (ribosomal protein L28)
- SPCS1 (signal peptidase complex subunit 1)
- SKP1 (S-phase kinase associated protein 1)
- RPS24 (ribosomal protein S24)
- RPL35 (ribosomal protein L35)
- MT1E (metallothionein 1E)

Gene set: AC-00-KV26_0.1uM
Dose=0.1uM, N,N,N-trimethylglycinium (Novartis, 248)
Link: https://pubchem.ncbi.nlm.nih.gov/compound/248
